# Adenosine Salvage Quiescence Transitional GSE138729 1

Organism: Homo sapiens
Source: Enrichr library RNAseq Automatic GEO Signatures Human
Set type: genes differentially expressed between conditions of a GEO RNA-seq study

Up-regulated or higher (250):
CHD7, SYBU, PLCD1, HNRNPLL, C11orf24, ZNF92, KRT18, SGPL1, ZNF791, STAG3L2, FER1L5, LARGE1, ZBTB16, SZT2, RP11-12J10.3, GPATCH8, CLNK, ZNF248, MZF1, ZNF766, ZNF69, RHPN2, ZNF226, THAP5, USP11,
CABLES2, GTF2IRD2, POLR2J3, ZBED3, ZNF611, MEAK7, PDIK1L, ZC3H12A, HIRA, ZNF831, ASB1, PLEKHA1, NANP, MEGF6, MSN, RP11-542C16.2, MICALL1, FBXL12, CAV1, HMGN5, WASH2P, RRAS, DIPK1B, ITGA5, ARHGEF2,
MTFMT, S1PR1, FAM86EP, KLF11, PIK3R5, TNFRSF10B, ASH1L, CNN3, SYN3, SMURF2, ZNF101, DCK, TRAPPC2, TASOR, PFN2, NBPF9, SVIP, PLGLB1, ZNF274, HLA-DOA, SSH1, BLCAP, AC093826.1, CRTC1, ZNF146,
ARL17A, TCOF1, TCF3, SLC66A1, ZNF383, LRRK1, APLP2, HIP1R, SEMA4B, IRS1, IRF1, CTB-133G6.1, PPFIBP1, CYP2U1, ZDHHC19, ZNF821, MYO18A, CENPT, PRRC2B, ATXN2, NUAK2, ITPR1, AP003419.11, NPIPB5, P3H4,
ZNF702P, CRY1, MRPL53P1, CDKN2AIP, ANO10, RDH5, SLC35A4, POLQ, ADK, ZNF846, CLDN7, FLACC1, FCGBP, TREML2, TADA2A, HYCC1, LUC7L2, CTD-2331H12.8, SMG1P2, AMER1, C6orf62, KCNG1, PAIP2B, SORL1, GPSM2,
CCDC121, FKBP5, FCHO1, AKAP6, ZWILCH, RPAP1, FICD, RELA, KRTAP16-1, ATP6V0A1, UGT8, PYCR2, MICAL3, SETD1B, SRGAP2C, AIDA, MT-ND5, ZNF621, SPDYE11, APBB1, SLC30A4, IL13RA1, FEM1A, HVCN1, KIAA0040,
ARL17B, FKBP9, SAFB, RP11-762I7.5, IL4R, NIPAL4, RAB14, CIZ1, RGPD5, NETO1, PIK3IP1, NBPF11, CNTNAP2, TBXA2R, TLK1, NT5E, EXPH5, CEMIP2, NRF1, PATJ, ITM2A, NUMA1, TTC41P, GON4L, ZNF391,
NR3C2, ING2, CRIPAK, ZNF43, PATL2, ARID4A, HDAC5, SCML1, TANGO6, COL9A2, USP21, BTBD19, DBNDD1, AF111168.1, DSP, BACE2, ZNF562, PCSK5, FMN1, ANKRD54, AFG3L1P, ZNF75A, ZCCHC18, BBS1, TNRC6B,
SLC12A6, SDK2, CREB1, TPST1, IGHVII-30-43, ABCB1, TIMP3, P2RY14, ZNF737, LSR, AC096949.1, DDR1, ZNF829, UACA, ZNF669, GLYATL1B, GOLGA8A, BEND4, FRMD5, SGMS1, KCNRG, NFKB2, MEX3C, RP11-927P21.7, FAM177B,
MOB3C, MT-CO1, STAG3L3, ARRDC5, CLCF1, ZNF436, SGK3, KMT2A, RHD, ZNF667, AKAP10, C14orf132, TTC38, NOD1, RAB33B, PLEC, JUN, STAG3, RP11-1212A22.4, LRIG2, LRRC36, TMEM191C, PIM1, MAU2, DLG2

Down-regulated or lower (250):
AC010970.2, ACTB, ACTG1, ADAM23, ADCY3, ADORA2A, AIMP2, ALOX5, ALOX5AP, ANAPC11, ANXA2, ARHGDIB, ARID3A, ARPC4, ATP5F1B, ATP5F1C, ATP5MC3, ATP5MF, ATP5MG, ATP5MJ, ATP5MK, ATP6AP1, ATP6V0B, ATP6V1F, B2M,
BCL2A1, BIN1, BTN3A3, C1QBP, CAMK4, CAPG, CAPNS1, CASP1, CASP4, CCDC107, CCDC141, CCL4L2, CCND2, CD48, CD53, CD68, CD70, CD9, CDC73, CDK2AP1, CHAC1, CHCHD2, CHP1, CLECL1, CLIC1,
CMTM7, CNIH1, COMMD4, COMT, COTL1, COX5A, COX6C, COX7A2, COX7B, CREM, CRIP1, CTSA, CTSC, CXCR3, DBI, DDIT4, DOK3, DUSP10, DUSP4, DYNLL1, EIF3K, EIF4A1, EIF6, ELOF1, ENO1,
ERGIC3, ERP29, FABP5, FCER1G, FGF23, FGL2, GAPDH, GIMAP4, GLRX, GM2A, GNG2, GOT1, GPR137B, GPR183, GPX1, GRHPR, H3-3A, H4C3, HCK, HCST, HIGD2A, HLA-DPA1, HLA-DQA1, HLA-F, HRK,
HSPA8, HSPD1, HTR3A, IFNAR2, IGKV2D-28, IL10RB, IL7, IMPDH2, IQGAP2, ITGAE, ITGAX, KDM4B, KYNU, LAMTOR4, LDAF1, LDHA, LDHB, LGALS1, LGALS8, LILRA4, LIME1, LY9, LY96, LYRM4, MAPRE2,
MDH2, MIF, MPEG1, MS4A7, MTFP1, MTHFD2, MTRNR2L1, MTRNR2L10, MTRNR2L11, MTRNR2L12, MTRNR2L4, MTRNR2L6, MTRNR2L8, MYBL2, NAA10, NAA38, NADK, NANS, NCF4, NDUFA13, NDUFB3, NDUFB9, NDUFS3, NEDD8, NLRC5,
NME2, NPC2, OLA1, OSTC, OVCA2, PAG1, PDE4A, PDIA6, PFN1, PGK1, PHPT1, PLP2, PNP, POLB, POLR2H, POMP, PPBP, PPIA, PPIB, PPP1R14A, PQBP1, PRDX4, PSAP, PSMA4, PSMA5,
PSMA6, PSMB3, PSMB4, PSMB6, PSMB7, PSMB8, PSMD8, PSME2, PTMA, PTRHD1, QARS, RAB4A, RHEX, RILPL2, RIMBP3C, ROMO1, RP11-134F2.8, RP11-217O12.1, RPL22L1, RPL23, RPL26, RPL27, RPL27A, RPL34, RPL39,
RPL41, RPS10, RPS11, RPS12, RPS13, RPS14, RPS15A, RPS16, RPS18, RPS24, RPS27L, RPS29, RPS5, RPS7, S100A6, SEC61B, SERPINB8, SIDT1, SLC25A5, SLC7A7, SNRNP25, SNRPD2, SNRPG, SOX5, SPIB,
SRGN, SSR2, SSR4, SYT11, TAX1BP3, TBCB, TFEC, TIMM8B, TMEM273, TNFRSF13B, TNFRSF1B, TNFSF13B, TNFSF9, TPT1, TSPAN31, TTN, TUBA1C, TUBA4A, TXNDC9, TYMP, UQCRFS1, UQCRH, UQCRQ, UXT, WDFY2

Study: GSE138729
